# Total N-As App Ps1 GSE146133 1

Organism: Mus musculus
Source: Enrichr library RNAseq Automatic GEO Signatures Mouse
Set type: genes differentially expressed between conditions of a GEO RNA-seq study

Up-regulated or higher (250):
Abcb1b, Abcc3, Abi3, Adcy7, Adgre1, AI607873, Aif1, Aldh1a1, Anapc15, Apbb1ip, Apobr, Apoe, Arhgap30, Arhgap45, Arhgdib, Arrdc4, Axl, B4galt1, Baiap2l2, Bcl2a1a, Bcl2a1b, Bin2, Bmf, Btg1, Btk,
C1qa, C1qb, C1qc, C3ar1, Capn3, Ccl3, Ccl4, Ccl6, Ccnd1, Ccrl2, Cd14, Cd180, Cd300c2, Cd37, Cd48, Cd52, Cd53, Cd63, Cd68, Cd74, Cd83, Cd86, Cd9, Cebpa, Clec5a,
Clec7a, Cmklr1, Cndp2, Cotl1, CR974586.6, Creg1, Crlf2, Csf1, Csf1r, Csf2rb, Csf3r, Cst3, Cst7, Ctsa, Ctsb, Ctsd, Ctsh, Ctsl, Ctss, Ctsz, Cxcl10, Cxcl16, Cxcr4, Cyba, Cyth4,
Dhrs3, Dnajb13, Dock2, Dock8, Elf4, Epsti1, Fcer1g, Fcgr2b, Fcgr3, Fcrl2, Fermt3, Fes, Ftl1, Fyb1, Gfap, Glb1, Gm10275, Gm12895, Gm12896, Gm26992, Gm2a, Gm9843, Gngt2, Gns, Golm1,
Gpnmb, Gpr137b, Gpr34, Gpr65, Grn, Gusb, H2-Aa, H2-DMa, H2-Ob, Havcr2, Hck, Hcls1, Hexa, Hexb, Hif1a, Hk2, Hvcn1, Ifi30, Igf1, Ighm, Ikzf1, Il10ra, Il4i1, Inpp5d, Irag2,
Irf5, Irf8, Itgam, Itgax, Itgb2, Itgb5, Klhl6, Lag3, Lamp2, Laptm5, Lgals3bp, Lgmn, Lilrb4a, Lilrb4b, Lsp1, Ly86, Ly9, Lyn, Lyz2, Mafb, Mamdc2, Man2b1, Man2b2, Mpeg1, Mylip,
Myo1f, Naglu, Naip2, Naip5, Naip6, Ncf1, Nckap1l, Nfatc1, Nlrp3, Npc2, Olfml3, Osbpl11, Osm, Pabpc1, Parvg, Peli2, Pfkfb3, Pik3ap1, Pik3cg, Plau, Plaur, Plcb2, Plcg2, Pld4, Plek,
Plxdc2, Pmaip1, Pon3, Postn, Ptpn6, Ptprc, Rab7b, Rasal3, Rcbtb2, Renbp, Rgs1, Rgs10, Rgs2, Rassf4, Rnaset2b, RP23-145I16.3, RP23-402O17.1, Rpl23, Rpl35a, Rpl39, Rplp0, Rplp1, Rps23, Rps27rt, Rps28,
Rps4x, Runx1, S100b, Samsn1, Sash3, Sdf2l1, Serpina3n, Serpine1, Serpine2, Sgpl1, Spp1, Siglech, Slamf9, Slc11a1, Slc15a3, Slc16a3, Slc37a2, Slc38a12, Lat2, Slco2b1, Sowahc, Spi1, Spint1, St14, St8sia6,
Tagap, Tcirg1, Tcn2, Tent5a, Tent5c, Tgfbr1, Tgif1, Thy1, Tlr13, Tlr2, Tlr7, Tmem106a, Tmem176b, Tnfaip3, Trem2, Trim30d, Trp53inp2, Tyrobp, Ucp2, Unc93b1, Vav1, Vsir, Wdfy4, Zfp36l2, Znrf2

Down-regulated or lower (250):
4930404H24Rik, 9330159F19Rik, A930011G23Rik, Abca8a, Abcg4, Adam1a, Adamts4, Ado, AI854703, Amy1, Ankrd28, Anln, Ano4, Apln, Arhgef19, Arhgef25, Asic1, Aspa, Asxl3, Banp, BC022960, BC034090, Bcan, Bcar1, Bmp4,
Btbd17, Ca2, Calhm5, Capn5, Caps2, Ccdc121rt2, Cckbr, Ccn4, Ccp110, Cdc42ep2, Cdh10, Cdh20, Cdk18, Cemip, Cep97, Cldn11, Clmn, Cntn2, Cpox, Cpsf4l, Cryab, D16Ertd472e, Ddx3y, Dixdc1, Dok7,
Gpt, Dpf1, Dpysl4, Dusp26, Edil3, Efcab15, Efnb3, Eif2s3y, Elovl6, Entpd2, Epha8, Ephb3, Eps8l3, Erbb3, Ermn, Etnppl, Extl1, Fa2h, Faah, Fah, Fezf2, Fgf11, Fgfr2, Fndc9, Folh1, Fsd1,
Galnt3, Galnt6, Gcnt4, Gjc3, Gli3, Gls2, Gm10941, Gm11242, Gm12577, Gm12715, Gm13303, Gm14774, Gm14776, Gm15665, Gm15828, Gm17230, Gm17797, Gm21663, Gm21680, Gm21698, Gm2606, Gm2639, Gm26866, Gm28969, Gm29214,
Gm3160, Gm42878, Gm43302, Gm43664, Gm7278, Gm7347, Gm8506, Gm9821, Gm9930, Gpc5, Gpr61, Gprc5b, Grhl1, Grid2, Grin2c, Grm3, Grm8, Gstp1, Gucy2g, Hdhd5, Hepacam, Hrh1, Htr1f, Igdcc4, Iglon5,
Il1rap, Il33, Insc, Jam3, Kcna1, Kcna6, Kcnh4, Kdm5d, Khdrbs2, Kirrel2, Krt9, L3mbtl1, Lgi3, Lhx4, Lipg, Lnx1, Lrp13, Lrrc55, Lrrn1, Ly6h, Lyz3, Fez1, Mageb16, Map6d1, Megf10,
Mkx, Mog, Morc2b, Mpp3, Mag, Mycn, Myo5c, Myrf, Necab3, Neurod1, Nkain1, Nkain2, Nmral1, Cnp, Nr1d1, Ntsr2, Nup50l, Nup93, Olig1, Opalin, Osr1, Pakap, Pcdh9, Pcsk6, Pde9a,
Pex5l, Phf21b, Pla2g4e, Plcd4, Plcxd1, Plekhh1, Pllp, Plp1, Pls1, Plxnb3, Pnma3, Ppp1r16b, Pstpip2, Pxdn, Qdpr, Rbm12b1, Rcor2, Rgma, Rhbdl3, RP23-253I14.4, Rpl21-ps12, Runx1t1, S1pr5, Samd5, Sccpdh,
Scn5a, Sel1l3, Sema4b, Sema4f, Sema6a, Sema6d, Septin4, Serinc2, Sgk2, Sh3gl3, Shisa4, Slain1, Slc7a10, Smco3, Sox10, Sox8, Speer4a1, Speer4b, St18, Stmn4, Sycp1, Sypl2, Sytl2, Tdrd5, Tet1,
Them4, Tmeff2, Tmem125, Tmem150c, Tmem229a, Tmem25, Tmem278, Tnfaip6, Trim59, Tspan2, Ttll7, Tubb4a, Ube2e2, Ugt8a, Unc5c, Utp14b, Wnt9a, Wscd1, Wscd2, Ypel2, Zfp1006, Zfp133-ps, Zfp536, Zfp804b

Study: GSE146133
